Gene set: LJP009 PC3 24H-CGP-60474-1.11
Species: Homo sapiens
Database: Enrichr library LINCS L1000 Chem Pert
Set type: genes differentially expressed after treatment with a drug or compound
Resource: https://clue.io/

Up-regulated or higher (220):
SFRP4, QDPR, NR2F1, OLR1, ADIPOR1, TNFSF10, UBE2M, ESR1, ZSCAN18, PRAME, ORM1, ADD3, ATP6V0B, HLA-DPB1, SCARB2, AOX1, MEIS2, MAGT1, ZNF331, CTTN, PROS1, DNM1, EGR1, EYA1, CFD,
LAMP3, MAN1A1, EIF5A, SEL1L3, ALDH1A2, TMEM106B, EIF4G3, PGGHG, PERP, AIDA, SORD, EGFL6, MATN2, CTSD, MLF2, ENPEP, GATM, TGM2, PDGFD, ZNF318, RHOC, IFITM2, AP3S1, BAG1, SLC39A8,
RELN, CLGN, ALDH5A1, NR4A1, IL6ST, GBP1, PLAGL1, DST, VAMP7, MBNL2, GHR, ANPEP, BNIP3L, TMOD1, BBLN, PRR7, SCGB1A1, PSPH, DYNLT3, CYCS, IGFBP3, RABAC1, HLA-DPA1, SDC2, LOX,
MCUR1, TUSC3, TIMP3, DUSP1, RTN1, TMEM47, ADH1B, NTS, CXCL10, SELENOP, IL13RA2, CDH6, NMU, SLCO1B3, PLAAT1, IFITM3, FAM162A, FBN1, ISYNA1, KDELR2, NME4, RGS5, ACP5, MXRA5, TMT1A,
SGCB, FPR3, P4HTM, PIGT, JUND, ANXA1, FOLR1, CCN2, COLEC12, CXCL2, PTGS1, CYBRD1, GPX3, IFI44L, ADAMTS1, PRKAR2B, ITGB5, XAF1, MDFIC, TMBIM6, MAN2B1, AMFR, GUK1, DCTD, GLUD1,
NUPR1, GFUS, APLP2, EVL, HEXB, TYROBP, SCNN1A, LAMC1, CTSB, TPGS2, POMGNT1, SERPINA1, METRN, ATP2C1, SNX10, GAA, SCD, ALDH2, OLFM4, TPD52, IFI30, PPT1, NUCB1, CKLF, IFIT1,
DNPH1, F12, RAI2, CERS6, POLR2E, LEPR, LTBP1, CLU, PILRB, SSR4, UCHL1, CALU, TMEM38B, SERPINA3, CCL4, FOSB, PDZK1, AQP1, IFITM1, IFI44, UQCRQ, LAPTM4B, SH3BGRL3, TMEM14B, KDELR1,
FMO2, AP2S1, CYP4B1, ATP5F1D, ALOX5, SLIT2, CFB, CRTAP, CXADR, SERPINE1, SCD5, DDOST, FAM20B, AHCY, ENO2, STC1, CAV2, CD47, H1-2, LAMP2, RHOV, RNF130, NDUFA1, LCN2, TGFB1,
IGFBP2, FBLN1, HMGN4, FOXF1, FHL1, ADIRF, PLS3, AKR7A2, TWIST1, G6PD, R3HDM4, TBC1D9B, RBP1, VARS1, COL11A1, CFI, SEMA3C, PDK4, TTC3, ATF3

Down-regulated or lower (122):
ABCF3 ACBD3 ACTA1 APOBEC3B ATP1B1 BAG3 BLCAP CALML3 CALML5 CANT1 CASP7 CCNA2 CCNB2 CDC123 CDC20 CDC25A CDC25B CDCA4 CDK1 CEACAM5 CEACAM6 CHORDC1 CHST2 CRK CRNKL1
CSTF1 CX3CR1 DUSP4 DUSP6 DUSP7 ECD ELF5 ENC1 FEN1 FERMT1 FOSL1 GABRP GINS1 GPATCH8 GSPT2 H2AX HES1 HOXA10 HSD17B2 HSPA8 HSPH1 IDI1 IGL IL1R2 IRS2
ITPKB JMJD6 KRT14 KRT15 KRT6B LTF MAP4K4 MARCKSL1 MAVS MED17 MKNK2 MUC5B MYBPC1 NGDN NMI NOL11 NOP56 NSFL1C NXT1 PCLAF PCNA PKP1 PLCXD1 PLK1 PNP
POLE2 POU2AF1 PRP4K PSMD11 PUF60 RAE1 RFTN1 RGS2 RIN2 RNMT RNPS1 RREB1 RRM2 S100A12 S100A7 S100A9 S100P SERPINB5 SFN SLC20A1 SLC38A2 SLN SMAD1 SNRPB SNRPB2
SOX4 SOX9 SPRR1A SPRY2 SRSF1 SUV39H1 SYNCRIP TACC2 TFAP2C TFF3 TIMM9 TLE1 TMX4 TOB1 TXLNA TYMS UBE2C UGT2B17 UPP1 USP22 YTHDF1 ZMYM2
